Gene set: BRD-K12184916_NVP-BEZ235_SKBR3_3_h_0.04_um
Species: Homo sapiens
Database: Harmonizome dataset LINCS L1000 CMAP Signatures of Differentially Expressed Genes for Small Molecules
Set type: small molecule perturbation
Association: gene-small molecule associations by differential expression of gene following small molecule perturbation
Measurement: gene expression by L1000 assay

Increased expression (39):
- 1060P11.3
- ADD3 (adducin 3)
- AGTR1 (angiotensin II receptor type 1)
- ARID5B (AT-rich interaction domain 5B)
- ASPN (asporin)
- AURKA (aurora kinase A)
- AUTS2 (activator of transcription and developmental regulator AUTS2)
- CCNG2 (cyclin G2)
- CD24 (CD24 molecule)
- CDC42 (cell division cycle 42)
- CDKN1B (cyclin dependent kinase inhibitor 1B)
- CPA3 (carboxypeptidase A3)
- CPE (carboxypeptidase E)
- FBN2 (fibrillin 2)
- FST (follistatin)
- GARRE1 (granule associated Rac and RHOG effector 1)
- GPRC5A (G protein-coupled receptor class C group 5 member A)
- GSTZ1 (glutathione S-transferase zeta 1)
- HDGFL3 (HDGF like 3)
- KRT23 (keratin 23)
- LRRC15 (leucine rich repeat containing 15)
- LYZ (lysozyme)
- MARCKS (myristoylated alanine rich protein kinase C substrate)
- MBP (myelin basic protein)
- NID2 (nidogen 2)
- PBX1 (PBX homeobox 1)
- PBX3 (PBX homeobox 3)
- PEG10 (paternally expressed 10)
- PRKAR2B (protein kinase cAMP-dependent type II regulatory subunit beta)
- PTN (pleiotrophin)
- RGS5 (regulator of G protein signaling 5)
- SAT1 (spermidine/spermine N1-acetyltransferase 1)
- SCGB1D2 (secretoglobin family 1D member 2)
- SCGB2A1 (secretoglobin family 2A member 1)
- SCGB2A2 (secretoglobin family 2A member 2)
- TM4SF1 (transmembrane 4 L six family member 1)
- TNFAIP6 (TNF alpha induced protein 6)
- TSC22D3 (TSC22 domain family member 3)
- TYROBP (transmembrane immune signaling adaptor TYROBP)

Decreased expression (26):
- ACOT7 (acyl-CoA thioesterase 7)
- ACTN1 (actinin alpha 1)
- ADIRF (adipogenesis regulatory factor)
- AKAP12 (A-kinase anchoring protein 12)
- CHI3L2 (chitinase 3 like 2)
- CLTB (clathrin light chain B)
- COL1A1 (collagen type I alpha 1 chain)
- DENND2D (DENN domain containing 2D)
- DHRS2 (dehydrogenase/reductase 2)
- EIF2S3 (eukaryotic translation initiation factor 2 subunit gamma)
- EXOSC4 (exosome component 4)
- FLNA (filamin A)
- GDE1 (glycerophosphodiester phosphodiesterase 1)
- HOXC6 (homeobox C6)
- IARS2 (isoleucyl-tRNA synthetase 2, mitochondrial)
- IGFBP5 (insulin like growth factor binding protein 5)
- LAMP1 (lysosome associated membrane protein 1)
- MAL (mal, T cell differentiation protein (MAL blood group))
- MICAL2 (microtubule associated monooxygenase, calponin and LIM domain containing 2)
- PRAME (PRAME nuclear receptor transcriptional regulator)
- PRDX2 (peroxiredoxin 2)
- PTPRM (protein tyrosine phosphatase receptor type M)
- QPCT (glutaminyl-peptide cyclotransferase)
- RRP1B (ribosomal RNA processing 1B)
- TGFBI (transforming growth factor beta induced)
- TRIB2 (tribbles pseudokinase 2)
